Gene list: CPC012 ASC 24H-BRD-A51777634-10.0
Species: Homo sapiens
Database: Enrichr library LINCS L1000 Chem Pert
Set type: genes differentially expressed after treatment with a drug or compound
Resource: https://clue.io/

Up-regulated or higher (97):
BAP1 CHMP6 NPM1 GPER1 BAG4 RAD50 FOXG1 RNASET2 HADHA AKR1C3 EMC7 ARPC2 ZC3H7B ATP2C1 ZNF589 P4HTM ADCYAP1 SYK FEZ2 CDV3 CBFA2T2 PLSCR2 ATG10 CD300A ECPAS
DDB2 KIAA0319L UBQLN2 ERAL1 PNMA2 CCDC7 PPP6R1 CACTIN KLHL21 ARHGAP22 PPIL2 ARSD ARHGEF9 SIRT3 FAIM TDRD3 SYTL2 KCNK7 HTR5A MPC2 CD163 DDB1 NFYA JPT2 AK2
OGFRL1 HNF4G PLCE1 DCAF11 HNRNPAB ABCA5 CDC42EP1 ATXN10 TCP11L1 FOXC2 COLGALT2 HSPA13 UCP3 DHX9 NR1H2 HCG4B STIMATE AKR1B1 CDK2 CARMIL1 DSG2 TCERG1 APEH BATF GHR
EP400 ASMTL AKT1 ASIC2 ARHGAP19 DPM2 CLN5 ABCA6 CDKN2D NOS3 PID1 CCND1 CAPG CDC14B CORIN PSMB8 ATP11A APMAP HEMK1 ATP5F1D CEP85 POLR2K

Down-regulated or lower (55):
ACADL, ACAN, ACTL8, ADCY1, ADD3, ANKRD12, ANO3, APOE, ATP8A1, BAD, BBS10, BCL6, BTF3, BUB1, C2orf68, CADM3, CALCRL, CAPNS1, CAPRIN1, CASKIN2, CD33, CD7, CD81, CDK13, CDK16,
CHD7, CHRNG, CLINT1, CLN3, CMPK1, CNIH1, CPNE3, CSNK1G1, CSTF1, CYP2A7, DIAPH1, DLEC1, EP300, FAM120A, FN1, GFAP, GNAO1, HCG4, HPCAL4, ICAM3, LSR, MYL9, NCK2, NFKB2, NOS2,
PIGB, RECK, SLF2, STAT5B, UBE3B
